# SA-1458450

Organism: Homo sapiens
Source: Enrichr library LINCS L1000 Chem Pert Consensus Sigs
Set type: genes differentially expressed after treatment with a drug or compound
Resource: https://maayanlab.cloud/sigcom-lincs/#/Download

Up-regulated or higher (244):
A2M, ACP2, ACP5, ACSM3, AGR2, AGTR1, AIF1, AIM2, AKAP13, ALOX5AP, AMACR, AOC1, AP1S2, APLP1, APOBEC3B, APOD, AQP9, ATP6V1B2, ATP8A1, BCL2A1, BEX1, BICC1, BIRC3, BTG1, BTK,
C1QA, C1R, C1S, C7, CA12, CADM1, CAMK2N1, CANT1, CARHSP1, CCDC91, CCL20, CCL8, CCNB2, CCR1, CD14, CD163, CD2, CD36, CD84, CD8A, CDK4, CDKN2C, CHGB, CHI3L1, CHMP4A,
CLEC7A, CNN3, COL4A2, CPM, CREB3L1, CTDSP2, CTSC, CTSS, CXCL1, CXCL8, CYP27B1, DAB2, DCTN2, DENND2D, DEPP1, DKK1, DLK1, DNAJC12, EEF1AKMT3, EIF2S3, EIF5A, ETS1, F13A1, F5, FABP5,
FBXO11, FCGR2B, FCGR2C, FCGR3B, FKBP11, FKBP5, FOLR2, FPR3, FXYD2, FYB1, GLUL, GPM6B, GPNMB, GPR137B, GPX3, GREB1, GRIA2, GTPBP8, GUCY1A1, GZMA, GZMH, HCK, HDAC9, HOXC6, HSPA2,
ICAM1, IFI27, IFI30, IFI44, IFI44L, IFI6, IFIH1, IFIT1, IFIT2, IFIT3, IGFBP5, IKBKE, IL17RB, IL1R2, IL27RA, IL2RB, IL32, IL7R, IRF9, ISG15, ISG20, KCTD5, KDELR3, KIF20A, LAMP5,
LAP3, LCK, LDHB, LGALS3BP, LGMN, LILRB4, LIMA1, LMO4, LYN, MCOLN1, MCTP2, METRN, METTL1, MGLL, MICB, MMD, MMP9, MREG, MRPS35, MS4A1, MS4A4A, MS4A6A, MUC5B, MX1, MX2,
NAP1L3, NCAM1, NDUFA3, NEO1, NPL, NPM3, NPTX2, NR2F2, NTS, NUTF2, OAS1, OAS2, OLFM1, OS9, P2RY14, PEG3, PI3, PIGB, PIK3IP1, PIP4K2C, PKN1, PLA1A, PLA2G15, PLAGL1, PLAT,
PLD3, PLTP, PNKP, PTCH1, PTN, PTPRN2, QTRT1, RAB20, RAD51AP1, RAP2A, RARRES1, RBM47, RBP1, RELN, RHOBTB1, RNF13, RRM2, RSAD2, S100A6, SAMHD1, SCG2, SCG5, SCGB2A2, SDC2, SERPINA1,
SERPINF1, SEZ6L2, SFRP1, SIDT2, SLA, SLAMF7, SLC1A4, SLCO4A1, SNX10, SP110, SPARCL1, SRC, SRPX, SULT1A1, SYK, SYNE2, TAF15, TCAF1, TCEAL9, TCN1, TCTN1, TFF1, TFF3, TLR1, TLR4,
TMED3, TMEM176A, TMEM176B, TNFSF10, TNIP1, TNS3, TRIB2, TSC22D1, TSFM, TSPAN31, TUBB2A, TXNIP, VCAM1, VSIG4, XAF1, XBP1, YEATS4, YKT6, ZNF91

Down-regulated or lower (248):
ZBED2, SST, BZW1, CD55, RANBP9, STC1, FZD6, TNFRSF10B, KRT7, SDC4, MB, CCN1, DUOX2, IFITM3, PIEZO1, GPR161, LMO3, ANXA3, APOLD1, PPP3CA, SLC75A1, SLK, SLC38A2, MPDZ, PKM,
MYH10, YME1L1, PHLDA2, REEP1, GULP1, AKR1C2, LAPTM4B, KRT18, OLA1, ATP1A2, CITED2, CYP4B1, OLFML2A, ELANE, TM4SF1, FLRT3, CDH13, NEBL, NVL, SSPN, HHEX, ACKR3, YTHDF1, PPP1R3C, CDC20,
RREB1, GAB2, FBN2, EIF4H, TRAM1, DOCK9, FZD5, GPRC5A, CAV2, S100A10, PHLDA1, FLNB, SCD5, SFPQ, ACTG2, AHNAK2, EPN2, KLHL41, MT1E, PERP, ILKAP, STK26, SHB, GREM1, KDM5D,
PCP4, CTSG, ANXA1, HNRNPH1, CCNC, MYOF, HAT1, ZNF512B, TRIP6, DNTT, PTPRE, MSLN, ITGA5, EIF4G2, ASAP2, DDX3X, MPRIP, SH3BP4, RPA3, ATP10B, NKX2-1, FXYD5, WNT5A, PAXBP1, CAP2,
VEGFA, DEK, MN1, ZSCAN31, MNAT1, NR4A2, CD99, APOB, ADGRG2, LYPD1, ITM2C, PTPN13, ETNPPL, ATMIN, CNIH4, ODC1, SVIL, LSM5, TCF7L1, PLN, DDX21, CFD, SS18L1, CCN2, ITGA6,
AKR1C1, SERPINB2, ADAMTS1, AZGP1, TACSTD2, ZYX, OLFM4, CBS, PFKP, ADIRF, DSP, MID1, YWHAQ, YWHAZ, LRP4, TGIF1, KTN1, FASTKD1, ATP6AP2, PRP4K, ID1, EFEMP1, HAS2, PAN2, MKNK2,
ITGB1, SRRM1, NINL, ENO1, CLTC, MSN, TPM1, CERS6, HNRNPDL, ITPRID2, PER3, FLII, ARAP2, RPS6KA2, IER5, CEACAM6, AMOTL2, CDC25B, ELF3, JAK1, SNRPG, CSTA, NXN, ELK3, SELENBP1,
UCKL1, CDKN1A, CXADR, SLC7A11, MID1IP1, FERMT2, NPTX1, NQO1, AQP3, DCTD, UQCRH, DOK5, TFPI2, F2RL1, APOA1, CDH1, HMGN1, MBOAT2, PHKA1, SP3, ATF3, TFRC, PCBP1, TPM2, IFRD1,
OPHN1, RASL12, SET, ALDH3A2, CYTL1, PTK2, BRD7, PNN, ENAH, RPL10, EPHA3, FLNA, LTBP2, CYP2A6, IL6ST, RIPK4, KRT19, ID3, ETS2, CLDND1, TXN, POSTN, CAV1, TMPRSS4, PCNA,
ORC2, GJA1, RGCC, ALDOA, S100P, FOSB, HNRNPM, MYO5C, CA2, JAG1, DLC1, LYST, ZC3H15, FN1, FSCN1, PSMD2, ACTC1, ATP9A, MAT2A, SLPI, ADGRG6, TARDBP, UBE3C
